KDM6B
Homo sapiens, Harmonizome dataset LINCS L1000 CMAP CRISPR Knockout Consensus Signatures

lysine (K)-specific demethylase 6B.  (NCBI Entrez Gene Database, 23135)

Link: https://ncbi.nlm.nih.gov/gene/23135
Set type: gene perturbation
Association: gene-gene associations by differential expression of gene A following perturbation of gene B
Measurement: gene expression by L1000 assay

Increased expression (249):
TUBB6, S100A8, GUSBP3, S100A9, PSIP1, SPARCL1, CFD, ADIRF, EMP1, KANK1, KRT14, PTGS2, ELANE, FABP4, CIAO3, S100A7, BTG3, PCSK5, S100A10, HSPA1A, ALDH3A2, XIC, TIMP3, PPL, CAV2,
LSM5, LOXL1, CSTA, ALDH1A3, CASP2, SERPINB5, TXN, EZR, NOTCH1, HEBP2, RGCC, CEACAM6, CLEC3B, NOTCH2NLA, ZDHHC6, CST6, COX7A1, CRYBG1, TPM2, RABEP2, MAP7, YBX3, DNAJA3, GNAS, COQ8A,
FGFR1, FBLN2, NPTX2, RARRES2, ASPH, KLK10, RAB11FIP1, SCGB2A2, CHN1, SERPING1, TCF4, FNDC3B, DSP, CES1, CSRP2, ELN, APOD, GSTP1, IL6R, CCDC92, TAGLN, YTHDF1, ANXA1, LMO2, S100A2,
ZNF160, GJA1, SLC20A1, JMJD1C, CAV1, IL6, CTBP2, MYO1B, SYBU, SGK1, CRIP1, PLAAT3, KRT5, TOP6BL, ZKSCAN1, AKR1C2, TPD52, AKR1C3, ZNF586, HOXC6, CP, PTGIS, EPHA2, NXN, HMOX1,
NNMT, DSG3, ABLIM1, MPO, PRTN3, DNAJA1, SCAF11, MFAP5, TENT4A, AKR1C1, KAZN, FN1, RBM39, HDHD5, CXCL10, AREG, AQP3, CA2, TSPO, AXL, GOLM1, SCAF4, GPNMB, ADIPOQ, C2CD2,
GSTA1, COL15A1, PHACTR2, PRKCB, SPRR2B, TMEM204, TENT5A, SPRR1B, GPRC5A, STX3, HIRA, HECA, P2RY14, TAP1, TPSAB1, UAP1, KLF4, IMPA2, COL10A1, MTAP, CELSR1, MYC, AZU1, DOCK9, IFI27,
SCRIB, SCD, CXADR, EMP2, CPT1A, ZNF721, DGAT1, CARMIL1, PKP2, SEMA6A, MAGEB2, CDH5, CARD10, CD34, ARHGEF40, SLC2A5, ID2, SCARB1, OSER1, IFNGR1, OAT, OSBPL2, KIAA0040, PKP1, TSR3,
RAD9A, CUL3, NCOA6, CYB5R2, HSPB8, CBX1, MSMB, CRK, AMDHD2, PIK3C2B, COL11A1, CRIP2, TAF4, FSTL1, PDZD2, COMP, ASPN, RAB5IF, PERP, IRS2, FADS3, PLCB3, INSR, H2BC5, GAS6,
TPPP3, HNRNPM, PIM1, STIP1, CFAP20, ATP8B1, ABCA8, LIMCH1, DKFZP586I1420, JADE3, ABCC1, GRHPR, PROCR, ADRM1, BAG1, AEBP1, NFE2L1, SFN, MCM2, ELOC, CUL1, FAM114A1, GPAA1, RSRC2, CEACAM5,
RBM26, PCCB, ECM1, REX1BD, TMPRSS11E, FBXW12, PPP1R14B, SPRR3, SFTPC, MSX1, NPIPB3, TULP3, FYN, HERPUD1, ENPEP, PKD1P1, EDRF1, PNN, REXO2, DPT, RAD51AP1, VCP, CD93, SPRR1A

Decreased expression (250):
SSBP2, DLK1, COL4A5, TIMM9, SCG5, GATA3, RPS4Y1, PPBP, SERPINA1, FCGBP, SYNGR3, RNF167, TIMM22, LCP1, EGR2, CXCL12, CDC25B, TREM1, SIRT3, PADI2, ZNF226, MEN1, SCN3A, MAL, IL2RG,
ID4, PCSK1N, CPVL, ENO2, PCSK1, PF4, LAPTM5, PCP4, CYP1B1, GSDME, PLP1, CD59, RGS4, GREB1, WASHC4, DPYD, ASCL1, CD86, ARMCX2, MLPH, CSGALNACT1, ZNF274, COL9A2, GCH1, PRUNE2,
TCEAL1, ZFP36L1, EPHB2, ALCAM, IMPDH2, ALB, DIRAS3, CDC20, DNAJC12, PCDH9, EEF1AKMT3, SLC5A6, RASGRP1, BCAS3, ALDH6A1, GSTM3, MARCKSL1, KCNJ16, WDR7, CLCA1, SASH3, NEBL, LTBP1, FXYD2, CAPN6,
PDE8B, COL4A6, ADH5, CLEC7A, MMP12, GSTT1, TRPS1, MAMLD1, FBP1, MYH10, SLA, NPY, KYNU, PLEKHB1, GLIPR1, AP1S2, ICAM2, TESC, KYAT3, EIF3M, APOBEC3G, CALB1, EPHA4, TBX2, GATD3,
ADO, NELL1, CXCR4, CDH1, GPR37, EVI2A, SPOCK2, LEF1, RCBTB2, FGGY, ATP8A1, ALDH1A2, ANK3, PTPRN2, IGFBP4, FCN1, LRRC17, S100B, PNMA2, PRKCQ, CD3E, NTRK2, APOBEC3B, ITM2A, KIF5C,
LTF, BNC2, FCGR2B, AKT3, FCGR2A, CX3CR1, RCAN1, AGRN, EGR3, FLRT3, ID3, RGS17, BHLHE41, ARHGAP6, FGFR3, TSPYL5, RAB20, NCKAP1L, PRKCH, CTSC, IL2RB, GDI2, ADK, CHRNA3, HSPB6,
WIPF1, GALC, LY96, AFP, KCNJ15, OXTR, CPE, LAGE3, SIDT2, CDC42EP3, CD8A, ABAT, PJA2, BCL11B, FUT8, EPCAM, TARP, IL7R, ATXN7L3B, LRRN3, SGPP1, TRIB2, TFF1, CD79A, CD96,
ACP5, RFC5, DCTD, SELENOP, STC1, MAN2A1, PRKAB1, KRT19, LAPTM4B, E2F2, AMPD3, CCR5, SLC4A4, PTPN22, NID2, NUCKS1, CA12, WFDC2, SLC39A8, ZFAND1, CBS, CA11, LPXN, HLA-F-AS1, ANKRD13C-DT,
ERAP2, DDX11, EPAS1, SPINT2, CAPN3, THBS1, NPC2, RRS1, NEFH, APOC2, GPR183, ATP6V1D, ABCC4, IQGAP2, DAZAP2, CSRP1, SNAP25, CAND1, ZIC1, HMGCR, GPRASP1, LCK, PEG10, MFAP3L, MPP1,
RNASE6, P2RX4, PPM1H, LGMN, SV2A, PTPN7, PLD3, GALNT7, KLRB1, GNA13, LSP1, SLC2A1, ITK, TNIK, TADA2A, BCL2A1, CNTN1, IFITM1, GALNT10, COL1A2, TCIM, SNCA, LTA4H, ECI2, CHCHD7
